# CPC004 VCAP 24H-vorinostat-10.0

Organism: Homo sapiens
Source: Enrichr library LINCS L1000 Chem Pert
Set type: genes differentially expressed after treatment with a drug or compound
Resource: https://clue.io/

Up-regulated or higher (144):
PPP1R3D ITGA8 EDEM3 NR2F6 KDM6A AKR1C3 FAM234B GLI2 CDC14B ITGB3 DUOX2 EHMT2 DICER1 POGLUT2 GOLGA1 ADH5 WASHC3 CAMKK2 TMEM97 CALM1 ALAS1 CORO1A CHMP6 GPD2 GTF2E2
HAVCR1 ARHGDIA ABCC8 FOXC2 GFAP ATP6AP2 ATXN7L1 LMX1B CCNA2 PRCP ZSCAN18 COL1A1 GADD45A AKR7A2 APOE CCDC59 LEPR ARHGEF18 STUM BZW1 CDKN2A HSPH1 PPP1R16B GHR APLNR
ZSCAN5A GDF10 BMP5 MELK CLDN18 SYNGR3 BIRC5 NOTCH1 ZSWIM1 FAM174B FRS2 DR1 ATP5MJ AASS APMAP EPHA3 EI24 LSM14A MIS18A DNAH6 SLCO5A1 DHRS12 RALB EDA DCTD
ZSCAN2 MAP3K4 PRKCQ CA5BP1 EDDM3B PTK2B RHOV NPHS2 RASSF2 IGHM ATP6V0E1 ADAM17 GNB5 TEX41 AP1G2 AK2 CACNA1I GK BMP1 CCR1 DNMT3L CALCRL EDEM2 HLA-DRA B3GALT4
EPS8L1 TMEM230 SLC2A6 NPAS2 ATP5F1D APLP1 KCNJ13 SPAG7 KIF18B LGALS4 CACNA1D RFC5 ALMS1 FAM168B IFNA2 VWA7 APIP ADRA1A WWC2 ENPP1 GNAQ DTL ATXN10 CLASP2 ST3GAL6
ERAL1 ELP4 PPP1R15A C11orf71 ITGBL1 ITGB4 CEP170 B9D2 ACAT2 ZNF586 CHRDL1 MRPL33 RBM15B PLCB3 DTNA SLC25A14 BMP15 JAK3 ACOX3

Down-regulated or lower (158):
ACSL5, ACTR5, ADD3, ADGRE3, ADGRE5, AKR7A3, AKT1, ALPK1, AMD1, AMH, ANKRD36BP2, APOBEC3A, APOBEC3B, AQP1, ARB2A, ARL4C, ARMH3, ASB9, ASGR2, ATP2A3, ATP6V0A1, ATP8B2, AURKA, BAD, BAZ2A,
BICD2, C2CD2, CACNG2, CAD, CADM4, CAMK2G, CAND1, CAND2, CAPN1, CBL, CBX8, CD14, CD24, CDC42EP2, CDHR5, CDKN2D, CENPC, CETN3, CLINT1, CNOT6, CNOT8, CNPY2, CPSF7, CRIPT, CRISP3,
CROCC, CSPG5, CYP1A1, CYP1A2, DBN1, DBP, DCAF6, DCAF7, DDX43, DIAPH1, DICER1, DOK4, DPT, DSP, EAF2, ECPAS, EED, EFHD1, EIF1, EIF3G, ELK4, EML3, FBLN2, FGF18, FLJ11292,
FTSJ1, GATA3, GJB3, GLOD4, GMNN, GNA11, GPR135, GPR161, GRK3, GUCA2A, GYS1, HEG1, HNRNPH2, ID2, IDS, IFI44L, IGFALS, INF2, ING1, ITCH, KARS1, KBTBD11, KCNJ13, KCNJ14, KCNK15,
KIAA0319L, KRAS, LILRB3, MAPRE3, ME2, MOG, MYL9, MYO1F, NALF2, NAV2, NPAS2, NUP210, NUS1P3, OGT, OLFML2B, OXCT1, P2RY13, PAFAH1B1, PHC1, PIGK, PLXNA1, POLR1HASP, PPIA, PRNP, RECK,
RFX5, RIDA, RPL39L, RTN3, SEC63, SIKE1, SLC22A1, SLC25A46, SLC3A2, SLF2, SMNDC1, SNCA, SNRPD3, SNX7, SPTAN1, SRC, SSTR3, TAF6, TARBP1, TATDN2, TIMM17B, TRAPPC6A, UBE3B, ULK2, YRDC,
ZNF232, ZNF839, ZNF84, ZNF93, ZNRF4, ZP2, ZPBP, ZRSR2
